Gene set: CBX1
Organism: Homo sapiens
Source: Harmonizome dataset LINCS L1000 CMAP CRISPR Knockout Consensus Signatures
Set type: gene perturbation
Association: gene-gene associations by differential expression of gene A following perturbation of gene B
Measurement: gene expression by L1000 assay
chromobox homolog 1. This gene encodes a highly conserved nonhistone protein, which is a member of the heterochromatin protein family . The protein is enriched in the heterochromatin and associated with centromeres. The protein has a single N-terminal chromodomain which can bind to histone proteins via methylated lysine residues, and a C-terminal chromo shadow-domain (CSD) which is responsible for the homodimerization and interaction with a number of chromatin-associated nonhistone proteins. The protein may play an important role in the epigenetic control of chromatin structure and gene expression. Several related pseudogenes are located on chromosomes 1, 3, and X. Multiple alternatively spliced variants, encoding the same protein, have been identified. [provided by RefSeq, Jul 2008] (NCBI Entrez Gene Database, 10951)
Link: https://ncbi.nlm.nih.gov/gene/10951

Increased expression (249):
BAMBI, CHAC1, CXCL8, ISG15, IFI6, MT1X, JCHAIN, MT1F, MT1E, PLA2G2A, EIF5A, ASS1, TFPI2, IFI27, ANXA1, MT1G, INHBA, MT1H, HSPA1A, CRYAB, H2AC6, IFITM1, TP53I3, DNAJB9, LCN2,
CXCL1, CCL20, CDKN1A, FABP5, MT1HL1, SLC26A2, SCRG1, MX1, NT5E, CNTN1, FKBP11, PLBD1, CEMIP, TRIM22, HSPA2, CXCL3, CALB1, YPEL5, ZNF91, ASNS, JUNB, HMOX1, IL6, ARMCX3, PPP1R15A,
ADAM10, JAG1, S100A11, SAT1, METRN, MVP, CITED2, TSPO, IL1A, PTP4A1, MT1M, MAP1LC3B, ELL2, RTCA, H2BC12, CTH, CD9, ABAT, ITGA6, KLHL24, RELB, SH3GLB1, SEL1L3, TPST2, BAX,
NAT1, TSPAN1, IL1B, COL15A1, SLC30A1, PLEKHA5, ID3, LEFTY1, CLTB, IRF7, MAF, SMAD7, ID4, SNAI2, BTG2, MXI1, ATF4, OPTN, CEBPB, SLC38A2, RCAN1, MMP3, IFIT1, SPON2, FNDC3B,
MAFF, DNM1L, NMRK1, ZFP36L2, S100P, KLF6, H2BC5, ISG20, SPINK1, ITGAM, COG7, RAB8B, SERPINE1, TIPARP, CXCL2, EVI2A, AOC1, NFIL3, COL4A5, PALLD, EIF2S3, LRRN3, WDR45, TUT7, RGCC,
ACTN1, MEN1, ADO, CPM, FEZ1, PCSK5, DNAJC6, MAGEA3, IRS2, ANKRD12, CD55, ATP6V1E1, GARS1, SIRPA, FOSL2, CYTIP, LIF, G0S2, FBXW7, TMEM59, CXCL5, RPS27L, SOD2, ZNF43, CH25H,
DNAJB2, LIMK2, XIC, FADS3, PTPRO, CIAO3, REG1A, CSRP2, ID2, DEFA4, CYBA, SAMD9, PDLIM4, CST1, HERC6, CD53, SARS1, THBS2, ZYX, TGIF1, KRT18, BIK, POSTN, KRT19, GRAMD2B,
KLRB1, SEMA3B, GABARAPL1, SERPINE2, COLGALT2, SDC4, CD52, BBLN, XBP1, DKK3, ALOX5AP, CLDN7, COBL, ADPRM, MMP8, CEACAM8, NEAT1, IRF9, CD58, KIT, CAMK2N1, CASP1, OSTF1, PSEN1, SPOCK1,
ITCH, STK38L, CSRP3, SERPINB2, ATF3, GLIPR1, ANGPT1, PLIN3, ALOX5, OGA, TMBIM1, CHIC2, CLC, PDCD4, BEX4, TRAM1, MICAL2, PARP12, LPXN, PPBP, IFITM3, CNOT4, HSPA6, PTHLH, RIGI,
ITGAV, HECA, CRELD2, ETHE1, BMP2, PTGES, A2M, ATP9A, RCBTB2, RNASET2, MPO, SATB2, P4HA2, IGF1R, HTRA1, CKAP4, SLC7A11, SH3YL1, DLK1, DRAM1, DDA1, ATP6V1C1, GADD45A, ZMAT3

Decreased expression (250):
CLU, ST6GALNAC2, IARS2, CCL19, BIRC5, TYRP1, PLK1, PCP4, POLE2, MCM2, HACD3, HOXB7, SNX11, GINS2, C7, CANT1, PSIP1, CBX1, FASN, TK1, LIG1, KIF18B, CR2, MTMR4, CCNF,
TOP2A, CRABP2, MCM3, MTHFD1, ASF1B, SUZ12, CD40, RPA3, RPS4Y1, MAD2L1, UGT2B28, DHFR, MAMLD1, HNRNPA3, CXCL9, REEP1, LBR, PRIM1, CCL21, BCHE, NCAPD3, DCXR, GINS1, SLIT2, ANP32E,
PAN2, KIF20A, CALML5, PARP1, TNFSF13B, MRPL12, TRIP13, HELLS, NOL11, SLC29A1, TBCD, SPRED2, ENPP1, NCAPG2, KRT5, ALDOC, MRPS7, PBK, PCLAF, TNNT1, IDO1, TLCD3A, MATN2, P2RX5, INSIG1,
VPS72, GABRE, TMEM106C, PCGF2, APMAP, RFC5, ABCB6, CENPX, UBR7, CA9, FEN1, COA1, PCCB, NR2F2, SUV39H1, NPLOC4, TRIB3, ZWINT, DNAJA3, DCT, ESR1, USP13, MRPL58, ARB2A, LAMP5,
UCP2, ESPL1, PTPN3, PFN2, MYBL2, NEIL3, NRN1, POLD2, KIF4A, AGR2, P4HB, CENPF, SCD, BOLA1, DTYMK, ITGAE, COL4A3, TMSB15A, ADGRF5, KYNU, F12, ADCY3, HDAC6, EPAS1, IGSF3,
CCNB2, HAUS4, NME1, PRKD3, UBE2C, MCM6, LYPD3, COCH, TFDP1, SPINK5, MPZL2, RNASEH2A, PSMC5, FN3KRP, VBP1, CCNA2, POLA2, BRCA1, SLC39A6, TRMT5, TIMELESS, CEP55, SLBP, AURKB, POLG2,
NUDCD3, B3GNT1, LMNB2, DPYD, MCM10, SMARCD2, TMX1, BUB1, PGAM1, LANCL1, KIF14, NUP85, NSD2, PKIA, SF3B3, S100A2, KIF11, CDC7, DHCR7, TFPI, ISOC1, EBI3, PNMA1, NHERF1, TACC3,
NUP62, CCN3, CKS1B, ARHGEF10, SYNGR2, PASK, SIVA1, CYP2A6, TMEM45A, IQGAP2, PRR7, ATP5MC1, NID1, CP, AURKA, SUPT16H, MUC16, TMEM109, POLA1, CEP15, C4BPA, RRM2, COPS7A, SHCBP1, UBE2Z,
SLC27A5, SMC4, NQO1, SUB1, GAS2, CPS1, FGF13, CYP2B6, BCAT2, GSTA4, PTGER3, GPRC5C, PRC1, HPF1, UNG, HLA-DOB, TP53, RPA1, RFC3, GRAMD1C, PHB1, EIF4A3, SERPINF1, DLGAP5, PIMREG,
MTMR1, OIP5, ABCC4, ADISSP, MELK, DHX40, RPIA, FOXM1, CDKN3, PRPS2, CDC45, SETBP1, SPC25, DGKD, PER3, SLC27A2, POLD3, ATP8A1, PFAS, RFC2, HOXB6, ISL1, GINS3, STK26, ERLIN2
